L-Buthionine Sulfoximine-100000 uM in DMSO-Rat-Primary rat hepatocytes-1d
Rattus norvegicus, Enrichr library DrugMatrix

Set type: genes differentially expressed in rat or human cells and tissues after a compound
Resource: https://ntp.niehs.nih.gov/drugmatrix/

Up-regulated or higher (277):
Klf6 Mgat4b Fem1b Slc35f5 Rps17 Klc1 Gsk3b Srxn1 Rab5a Lgals8 Lcn2 Yrdc Dohh Pdrg1 Sars1 Jagn1 Psmb7 Urm1 Cdkn1a Acsl4 C1h9orf40 Rbis Erlin1 Rpl32 Dhrs1
Ppa1 Fnbp4 Pcbp1 Spns1 Lsm5 Apoa2 Gch1 Stx4 Arl8b Nedd8 Dennd5a Timm23 Ndel1 Gtpbp2 Tpt1 Trir Swi5 Dot1l Nit1 Enpep Mrps18b Hnrnpm Stbd1 Tnfaip1 Rpl6
Degs1 Abcf1 Ybx1 Akr7a3 Rps8 Gadd45a Anapc11 Osgin1 Wdr45 Grpel1 Rps10 Akr1a1 Ppm1a Rbbp6 Nudc Stradb Rps5 Nsun2 Rps7-ps20 Ankrd13c Psmd4 Rpl29 Fam98a Eif3g Nup153
Cdr2 Atp6ap2 Slc40a1 Pts Gsta2 Yae1 Sertad2 Ammecr1l Zwint C5h1orf174 Nqo1 Tfam Gc Manf Cops2 Carhsp1 Fam32a Tmem128 Ccng1 Rnf10 Rad23b Brd2 Psma6 Rpl35a Ifrd1
Rpl12 Dnajc3 Pitpnb Gclm Uso1 Itgav Eif5 Akr1b15 Gsr Ncbp1 Mbd3 Pnpla2 Chchd4 Cks2 Pttg1ip Ccdc47 Lamtor3 Tollip Oser1 Ipo7 Tnfrsf12a Kansl2 Cisd1 Polr2g Ldha
Timcc Psmd11 Eif2s1 Timm10 Tmod3 Tatdn2 Txn1 Bsg Peds1 Ube2z Get4 Slc3a2 Cr1l Cnih4 Rnf139 Cpeb4 G6pd Psme4 Bzw1 Sft2d1 Txnl4b Tmed2 Uqcrh Azi2 Ap1ar
Atp1b3 Btg3 Isg20l1 Gspt1 Atp6v1c1 S100a10 Rps20 Maml3 Nifk Emc6 Ciapin1 Alb Chka Rps3a Sar1b Rhog Impact Cdv3l1 Itprid2 Nop58 Ran Kti12 Hspb8 Snrpb Auh
Msmo1 Ppp3r1 Tars1 Atad3a Ptpn11 Mapk6 Rab5if Pgs1 Kctd9 Atg101 Eif5b-ps1 Tgoln2 Tmed9 Cox17 Eef1b2 Creg1 Gpbp1 Eif2s2 Bag3 Tmem43 Psmb3 Rpl13a Sft2d2 Hmox1 Ndufa5
Psma5 Timm8a1 Tspan31 Afg3l2 Arl6ip5 Ubqln1 Phlda1 Sumo3 Son Papola Slc48a1 Ube2b Slc38a2 Kmt5a Tmem11 Jtb Crem Lmbrd1 Cox5a Fth1 Atf3 Rps11 Kdelr2 Vps29 Lgals3
Rpp14 Ccdc86 Ptgr1 Nupr1 Hspe1 Lrrfip2 Dnttip2 Tob2 Sertad1 Ugdh Fosl1 Ube2f Rheb Cipc Phlda3 Ntmt1 Rbpms2 Golga4 Rassf1 Herpud1 Rbm8a Pfdn2 Psma2 Atp6v0b Cnppd1
Zfp598 Emc3 Pelo Psmd5 Tmbim6 Nme2 Desi2 Prps1 Hbs1l Ap2m1 RGD1565157 Wbp2 Hspa5 Secisbp2l Msl2 Cnot9 Tbca Ddx27 Chordc1 Ttn Osbpl9 Etf1 Dnajb9 RGD1564906 Prdx1
Utp3 Brk1

Down-regulated or lower (323):
Gpx2, Clu, Sptbn1, Hmgn1, Ctsc, Babam1, Adi1, Arf4, Btbd2, Echs1, Cdh1, Cpb2, Arhgap8, Selenow, Cbfb, Npm1, Gstp1, Srd5a1, Smim14, Tubb5, Mrpl9, Bri3, Ppp1r14a, Sdf4, Cxcl1,
Pgls, Nsdhl, Pawr, Apoa1, Agtrap, Fcgrt, Pfdn1, Atp5f1c, Ctsf, Stmn1, Gstm1, Puf60, Cth, Hacd2, Nipsnap1, Dnpep, Acadl, Nptxr, C13h1orf115, Serpina10, Lsr, Sh3bgr, Rps19, Dpp4, Arl6,
Tcp1, Psmb10, Pkdcc, Nlgn2, Dcakd, Pgk1, Itm2c, Acaa2, Marcksl1, Hnrnpk, Sec11a, Rnaset2, Pabir1, Lyplal1, Itih4, Atp5mc3, Alg5, Ccl2, Cd1d1, Proc, Naxe, Epcam, Pdlim1, Perp, Nnt,
Ugt2b15, Mgmt, Slc25a3, Cp, Bkgd, Npepl1, Uap1l1, Col18a1, Csrp1, Tcea3, Tacr1, Rnls, Anxa5, Tmem176a, Mrpl17, Prdx2, Emc10, Palm2akap2, Khk, Pon1, Pigr, Cdo1, Cyb5a, Hikeshi, Psmd2,
Selenof, Urah, Sf3b2, Hadh, Tspan3, Vegfa, Anpep, Agrn, Plat, Dynlt3, Camk1, Use1, Smad5, Sert1, Ppp2ca, Zfp36l1, Srsf11, Gamt, Lage3, Slc4a4, Cebpd, Havcr1, Cib1, Gldc, Adora3,
Plg, Cyp2c22, Mal2, Nfe2l2, Plpp2, C9, Acta1, Hao2, Hprt1, Sult1a1, Tceal9, Ibsp, Gstt3, Vps25, Pah, Hsd17b6, Hcfc1r1, Laptm4b, Pmpca, Maob, Cavin3, Nit2, Popdc2, Ubl4a, Tagln,
Lamp1, Glod4, Serpina3c, Pnp, Ebpl, Ak3, Bmp1, Usp18, Tes, Gpnmb, Comt, Iftap, Vtn, Lurap1l, Bex3, Ostf1, Aldh3a2, Rhoc, Tnip1, Serpina3n, Tagln2, P4hb, S100a16, UGT1A6, Prkra,
Enc1, Kdelr1, Gnb1, Mpc1, Nme3, Ca3, Wdr1, Oxa1l, Psme1, LOC120101643, Lhpp, Pgam1, Myadm, Alad, Apoe, Stap2, Anp32e, Tgif1, Gusb, Msrb1, Glod5, Selenbp1, Suclg1, Serpinb9, Serpina3m,
Asgr1, Ppfibp1, Slc22a18, Mcee, Esd, Atp5f1a, Upb1, C4bpb, Bckdhb, Gdi2, Rbbp7, Inhbe, Pecr, Acad8, Banf1, Snx5, Rnf128, Mif, Cxxc5, Plbd2, Abcb11, Mtarc2, Crot, Manba, Ccn2,
Cav1, Ube2l6, Tsc22d1, Adss2, Churc1, Mrps35, Trap1, Tmem134, Anp32a, Cryab, Hnrnpa1, Pccb, Cdh17, Gypc, Lgals3bp, Gmppa, Dstn, Ndufs7, Spp2, Pdlim5, Sparc, Tsen34, Glmp, Rarres2, Trappc1,
Tceal8, Ldhal1, Ttyh3, Tmem205, Psme2, Sdhb, C4bpa, Enpp3, Pon2, Atp5po, Vmp1, Tm4sf4, Myh9, Cnp, Acta2, Ldhd, Ugp2, Nrep, Selenop, Cldn3, Ap3m1, Plcg1, Irf7, Samm50, Sox4,
Lrpap1, Atp5pb, Cfi, Acp2, Psmb9, Tmem98, LOC100910973, C3, Nipsnap3a, Fads1, Ddx42, Alcam, Kcna2, G0s2, Rras, Slc12a7, Wfdc2, Tmem256, Atp5mc2, Tgm2, Dio3, Cideb, Dars1, Baat, Itih3,
Nedd4, C2, Hmga2, Hrg, Yipf1, Serping1, Dis3l, F10, Pgap6, Arf5, Tram1, Glul, Rbp1, Plin3, Pyroxd2, Orm1, Mrps16, Akr1d1, Sorbs2, Flna, Eif4a1, Hp, Adtrp
